Organism: Homo sapiens
Source: Harmonizome dataset Tahoe Therapeutics Tahoe 100M Perturbation Atlas
Set type: drug perturbation
Association: gene-drug perturbation associations by differential expression of gene following drug perturbation
Measurement: gene expression by RNA-seq

Increased expression (100):
- MT2A (metallothionein 2A)
- MYH9 (myosin heavy chain 9)
- GAPDH (glyceraldehyde-3-phosphate dehydrogenase)
- ERRFI1 (ERBB receptor feedback inhibitor 1)
- AKAP12 (A-kinase anchoring protein 12)
- LDHA (lactate dehydrogenase A)
- CXCL8 (C-X-C motif chemokine ligand 8)
- COL6A3 (collagen type VI alpha 3 chain)
- IGFBP3 (insulin like growth factor binding protein 3)
- HSP90AA1 (heat shock protein 90 alpha family class A member 1)
- STC1 (stanniocalcin 1)
- RPS6 (ribosomal protein S6)
- ACTG1 (actin gamma 1)
- RPS8 (ribosomal protein S8)
- SERPINE1 (serpin family E member 1)
- CANX (calnexin)
- TRIO (trio Rho guanine nucleotide exchange factor)
- RPS12 (ribosomal protein S12)
- HSP90AB1 (heat shock protein 90 alpha family class B member 1)
- RPL3 (ribosomal protein L3)
- PABPC1 (poly(A) binding protein cytoplasmic 1)
- RPL11 (ribosomal protein L11)
- VIM (vimentin)
- RPS4X (ribosomal protein S4 X-linked)
- FLNA (filamin A)
- PKM (pyruvate kinase M1/2)
- NDRG1 (N-myc downstream regulated 1)
- FTH1 (ferritin heavy chain 1)
- EEF2 (eukaryotic translation elongation factor 2)
- RPLP1 (ribosomal protein lateral stalk subunit P1)
- PLOD2 (procollagen-lysine,2-oxoglutarate 5-dioxygenase 2)
- VEGFA (vascular endothelial growth factor A)
- RPL13A (ribosomal protein L13a)
- EIF1 (eukaryotic translation initiation factor 1)
- SAMD4A (sterile alpha motif domain containing 4A)
- PCBP2 (poly(rC) binding protein 2)
- FTL (ferritin light chain)
- SLC39A14 (solute carrier family 39 member 14)
- IL6 (interleukin 6)
- RPL19 (ribosomal protein L19)
- RPS3 (ribosomal protein S3)
- TPM4 (tropomyosin 4)
- PPP1R15A (protein phosphatase 1 regulatory subunit 15A)
- NAMPT (nicotinamide phosphoribosyltransferase)
- IQGAP1 (IQ motif containing GTPase activating protein 1)
- RPS19 (ribosomal protein S19)
- RPL37A (ribosomal protein L37a)
- APLP2 (amyloid beta precursor like protein 2)
- DPYSL2 (dihydropyrimidinase like 2)
- MAP4K4 (mitogen-activated protein kinase kinase kinase kinase 4)
- TXNRD1 (thioredoxin reductase 1)
- RPL23 (ribosomal protein L23)
- FLNB (filamin B)
- DYNC1H1 (dynein cytoplasmic 1 heavy chain 1)
- RPS27A (ribosomal protein S27a)
- UGCG (UDP-glucose ceramide glucosyltransferase)
- LRRFIP1 (LRR binding FLII interacting protein 1)
- APP (amyloid beta precursor protein)
- RPL12 (ribosomal protein L12)
- ARRDC3 (arrestin domain containing 3)
- ABL2 (ABL proto-oncogene 2, non-receptor tyrosine kinase)
- HNRNPA2B1 (heterogeneous nuclear ribonucleoprotein A2/B1)
- HNRNPU (heterogeneous nuclear ribonucleoprotein U)
- ITGA2 (integrin subunit alpha 2)
- JUN (Jun proto-oncogene, AP-1 transcription factor subunit)
- DST (dystonin)
- PHLDA1 (pleckstrin homology like domain family A member 1)
- ASPH (aspartate beta-hydroxylase)
- RPL7 (ribosomal protein L7)
- B2M (beta-2-microglobulin)
- CD99 (CD99 molecule (Xg blood group))
- CD44 (CD44 molecule (IN blood group))
- UBC (ubiquitin C)
- SMAD3 (SMAD family member 3)
- MSN (moesin)
- CBX3 (chromobox 3)
- RPS11 (ribosomal protein S11)
- RPS17 (ribosomal protein S17)
- EEF1D (eukaryotic translation elongation factor 1 delta)
- RPS20 (ribosomal protein S20)
- ARID1B (AT-rich interaction domain 1B)
- KTN1 (kinectin 1)
- NR3C1 (nuclear receptor subfamily 3 group C member 1)
- RPS14 (ribosomal protein S14)
- RPL5 (ribosomal protein L5)
- RPL28 (ribosomal protein L28)
- RPLP0 (ribosomal protein lateral stalk subunit P0)
- MTDH (metadherin)
- NPM1 (nucleophosmin 1)
- RPL9 (ribosomal protein L9)
- RPS13 (ribosomal protein S13)
- RACK1 (receptor for activated C kinase 1)
- KYNU (kynureninase)
- RPS5 (ribosomal protein S5)
- RPL35A (ribosomal protein L35a)
- PTMA (prothymosin alpha)
- MANF (mesencephalic astrocyte derived neurotrophic factor)
- TXNIP (thioredoxin interacting protein)
- DNAJB6 (DnaJ heat shock protein family (Hsp40) member B6)
- HSPA8 (heat shock protein family A (Hsp70) member 8)

Decreased expression (100):
HSPA5, PSD3, FN1, F3, DPYD, HSP90B1, COL5A1, TIMP3, KAZN, SEMA5A, HLA-C, HMGA2, NRXN3, COL6A2, TENT5A, SERPINE2, ZC3HAV1, KMT2C, AP3B1, RAI14, BIRC6, COL7A1, ZMYND8, TRPC4AP, WSB1,
VDAC1, SMURF1, KCNMA1, MMP12, OGA, ANKIB1, CBFA2T2, SEMA3A, ANKHD1, HOOK2, RRBP1, COL1A2, TAS2R14, SEC24D, QKI, GCC2, SCFD1, COL1A1, LOXL2, TUBA1B, WDFY2, AK1, FNIP1, ITCH, ITPR1,
ATG7, TFPI, COG6, GPR173, MARCHF6, CDH13, RICTOR, FBXO11, CLIP2, ASCC3, TMEM165, FNDC3A, TUBB, PRRC1, NBAS, EGFR, CHD9, TMEM158, SEC63, LAMC1, CDK13, FRMD4A, SLC4A7, BRAF, PDPK1,
PDIA5, AUTS2, ARHGAP24, PTPN14, PNPLA8, MON2, LAMB1, MICAL3, PTPN12, SEC31A, SPDYA, RAB1A, CRLS1, DNAH11, COPB1, CAMTA1, SAR1A, VEGFC, FKBP10, SBF2, GLIS3, SEC24A, MKLN1, ABI3BP, PLOD1

Set: vincristine_SW 1088
vincristine perturbation in SW 1088 cell line (Tahoe Therapeutics)
